Organism: Homo sapiens
Source: Enrichr library LINCS L1000 Chem Pert
Set type: genes differentially expressed after treatment with a drug or compound
Resource: https://clue.io/

Up-regulated or higher (37):
ABCB6, ANKRD26, ARSD, BHMT2, C1QB, CCKBR, CCNA1, CCNA2, CNOT3, COL1A1, COL4A3, COPS7B, COPS8, COPZ2, CRISP1, DDX42, DNASE1L3, DPT, FLNA, FLT1, GLP2R, HNRNPL, IGHM, KCNF1, LST1,
NOP14-AS1, NOTCH1, PLXND1, PNP, RAD50, SNX6, SPDEF, TAF1A, VCAM1, WASHC3, XK, ZNF91

Down-regulated or lower (79):
- AASS (aminoadipate-semialdehyde synthase)
- ACVR1 (activin A receptor type 1)
- ADGRE3 (adhesion G protein-coupled receptor E3)
- AGRN (agrin)
- AKT1 (AKT serine/threonine kinase 1)
- ALDOB (aldolase, fructose-bisphosphate B)
- ALX3 (ALX homeobox 3)
- AMD1 (adenosylmethionine decarboxylase 1)
- ANK2 (ankyrin 2)
- ANKRD12 (ankyrin repeat domain 12)
- ANKRD2 (ankyrin repeat domain 2)
- ARHGAP25 (Rho GTPase activating protein 25)
- ATP5PD (ATP synthase peripheral stalk subunit d)
- B3GALT1 (beta-1,3-galactosyltransferase 1)
- BLCAP (BLCAP apoptosis inducing factor)
- BLOC1S1 (biogenesis of lysosomal organelles complex 1 subunit 1)
- CASKIN2 (CASK interacting protein 2)
- CCDC15 (coiled-coil domain containing 15)
- CCL5 (C-C motif chemokine ligand 5)
- CCZ1 (CCZ1 vacuolar protein trafficking and biogenesis associated)
- CD81 (CD81 molecule)
- CDC16 (cell division cycle 16)
- CDKN2D (cyclin dependent kinase inhibitor 2D)
- CEP76 (centrosomal protein 76)
- CES3 (carboxylesterase 3)
- CLN3 (CLN3 lysosomal/endosomal transmembrane protein, battenin)
- COL10A1 (collagen type X alpha 1 chain)
- CRB1 (crumbs cell polarity complex component 1)
- CROCCP3 (CROCC pseudogene 3)
- CYP1A1 (cytochrome P450 family 1 subfamily A member 1)
- DDOST (dolichyl-diphosphooligosaccharide--protein glycosyltransferase non-catalytic subunit)
- DEGS1 (delta 4-desaturase, sphingolipid 1)
- DENR (density regulated re-initiation and release factor)
- DMAC2L (distal membrane arm assembly component 2 like)
- DNAAF2 (dynein axonemal assembly factor 2)
- DSCC1 (DNA replication and sister chromatid cohesion 1)
- EHMT1 (euchromatic histone lysine methyltransferase 1)
- EIF1AX (eukaryotic translation initiation factor 1A X-linked)
- EIF2AK1 (eukaryotic translation initiation factor 2 alpha kinase 1)
- ELF4 (E74 like ETS transcription factor 4)
- EMX1 (empty spiracles homeobox 1)
- EP300 (EP300 lysine acetyltransferase)
- ERAP1 (endoplasmic reticulum aminopeptidase 1)
- FERMT2 (FERM domain containing kindlin 2)
- FMO2 (flavin containing dimethylaniline monoxygenase 2)
- FPGT (fucose-1-phosphate guanylyltransferase)
- FUBP1 (far upstream element binding protein 1)
- GABRR2 (gamma-aminobutyric acid type A receptor subunit rho2)
- GAPDH (glyceraldehyde-3-phosphate dehydrogenase)
- GDI2 (GDP dissociation inhibitor 2)
- GRIN1 (glutamate ionotropic receptor NMDA type subunit 1)
- HESX1 (HESX homeobox 1)
- HLA-DMA (major histocompatibility complex, class II, DM alpha)
- HSF1 (heat shock transcription factor 1)
- JPT2 (Jupiter microtubule associated homolog 2)
- KYAT3 (kynurenine aminotransferase 3)
- LPGAT1 (lysophosphatidylglycerol acyltransferase 1)
- MYL9 (myosin light chain 9)
- NOS3 (nitric oxide synthase 3)
- NRIP1 (nuclear receptor interacting protein 1)
- NRIP3 (nuclear receptor interacting protein 3)
- PMM2 (phosphomannomutase 2)
- POLD4 (DNA polymerase delta 4, accessory subunit)
- POP4 (POP4 ribonuclease P/MRP subunit)
- QTMAN (queuosine-tRNA mannosyltransferase)
- RAB21 (RAB21, member RAS oncogene family)
- SFN (stratifin)
- SH3BP5 (SH3 domain binding protein 5)
- SHB (SH2 domain containing adaptor protein B)
- SLC30A10 (solute carrier family 30 member 10)
- SMNDC1 (survival motor neuron domain containing 1)
- STAT5B (signal transducer and activator of transcription 5B)
- TMCO1 (transmembrane and coiled-coil domains 1)
- TMEM258 (transmembrane protein 258)
- TOP2A (DNA topoisomerase II alpha)
- TSSK2 (testis specific serine kinase 2)
- UBE2L6 (ubiquitin conjugating enzyme E2 L6)
- UBE3C (ubiquitin protein ligase E3C)
- USP14 (ubiquitin specific peptidase 14)

Gene list: CPC006 A549 24H-vorinostat-11.1
